Set: Genes Down-Regulated In Genes Changed In HDACi 106 Vs Vehicle Treated Friedreich Ataxia Patient Blood Cells GSE30933
Species: Homo sapiens
Database: Enrichr library HDSigDB Human 2021
Study: GSE30933
Set type: gene signatures collected for Huntington's disease research
Resource: https://www.hdinhd.org/

Genes (1888):
LAMP5, PCCB, SLC38A12, TPCN2, ELP6, BBS1, PNKD, TBCB, LZTR1, GPR137, SIL1, ATP9B, HDGF, SLC7A8, NDUFA7, PTGES3L-AARSD1, DMAP1, GPAA1, ST3GAL5, ERLIN2, MCRS1, LILRB2, PEPD, TK2, PARL,
ADAP1, JDP2, F13A1, ZC3HC1, DHRS9, DIMT1, ARSA, CPQ, CCL18, IFIT1B, TPRA1, TRMT1, NUDT16L2P, CAD, GPR37L1, CAPN1, FIZ1, BAG6, RPRML, IVD, TAOK2, LHFPL2, OASL, CASP9, IL9R,
FAM86B1, MOB3C, PDGFB, ERGIC3, IL15RA, HPS6, CCNYL2, ZMAT5, SPNS1, EXOSC10, UQCRC1, GSTM4, LRRC41, PTRH1, SLC33A2, LSS, APRT, LGALS9C, UQCR10, FLCN, SPATA20, ATP8B4, RPN1, SLC5A6, STEAP3,
ALKBH4, NAGA, PI4K2A, PPDPF, CD300C, RABL6, ANAPC7, ASPSCR1, GLA, IFI35, CIITA, CUL9, CTNNBL1, OPN3, IGFBP4, ASAH1, SNX24, PHKG2, ZMYND10, P3H1, MVP, PIGT, KCNMA1, TMEM255B, PDIA6,
ENG, ANKRD33, CLEC11A, EIF5A, RRP7BP, GLRX2, CHCHD5, DPM3, TRIM25, SLC35D2, TM2D3, BRD9, SRPK2, ANKHD1-EIF4EBP3, FES, CTNNBIP1, CSF3R, AFMID, EIF3G, LRCH4, JMJD4, SCO2, OGDH, CFP, FBXW5,
MYO7A, RHBDF2, AARSD1, ATP5MC1, SERPINB6, CHMP2A, VPS28, B4GALT7, MVB12B, MBD3, KLHDC7B, DDI2, F8A2, KHSRP, MCRIP2, LYL1, BUD23, ALG14, ANGEL1, CD4, FAAP24, HSD17B14, ASCC2, CCNYL3, MAF1,
CTSV, TANGO2, RNF214, PLAU, SIGLEC1, TBC1D9B, IFRD2, RABL2B, UPF1, VARS2, DGAT1, TYSND1, ZKSCAN3, IFIT1, TMC8, DPP3, NOG, SNU13, NDUFA8, MKKS, MGST2, IGFLR1, NLRC4, FLYWCH1, PPAN,
CST7, FKBP2, MAN2B1, SNX33, LAMTOR1, WDR13, ELMO3, MARCHF2, TAPBPL, F8A3, PMF1-BGLAP, ANXA2, ITSN1, APOBEC3D, TRGC2, CHCHD6, MATK, SLC47A1, MLPH, PIWIL2, CCL4, ITGB5, DAPK1, NME2P1, P4HB,
TTC7A, THTPA, MLKL, SETD4, CHMP3, PLPP5, FBXL6, MON1B, GAA, POLR3H, CNTLN, EVA1B, IGSF6, FPGS, QKI, REEP4, IFT122, MTLN, RPUSD1, PIEZO1, PLBD2, SRPRA, IDH2, LRRC25, LMAN2,
BAP1, CD2BP2, CCDC191, MRPS23, CLEC3B, ABCC1, GPI, RHOT2, ATP6AP1, MS4A6A, FUOM, AHSA1, LHFPL6, ABCF3, TIFAB, COQ6, NUPR1, BMP2K, ZNF362, PHKB, TAX1BP3, CEP250, TRMT44, DNPH1, CES4A,
TTYH3, IL27, WDR90, SPCS3, TTYH2, AMT, HIP1, RIPK1, KNOP1, SENP2, AMY1C, TTF2, AP2B1, LAIR1, APEX2, BCAP31, OAS1, RBP1, UTP14A, STRN4, DPH3P1, POLR1C, TMLHE, EXOSC5, PRKCD,
PLD2, TYK2, IDH3B, SUSD1, SUOX, MACROH2A1, HCK, OSGIN1, SLC36A1, USF1, CLDN15, LANCL2, SULT1A4, SLC43A2, LGALS1, PIN1, NXF1, NDUFV1, ARHGAP22, MAP3K11, CLPTM1, LRRC28, PSMA1, LACTB, RALB,
VAMP8, CDK5RAP2, SGSH, LGALS3BP, FCGRT, SLC25A43, FEM1B, RPS6KB2, MEMO1, ISG15, SSC4D, RUFY1, PER3, DRG2, FAM3A, GET4, ACOX3, WIPI1, LEP, EVI5L, NADK, SLC25A14, APOBEC3G, HERC3, HESX1,
KCTD14, MTX1, MVB12A, EIF5AL1, AMY1B, PDK3, DXO, TESK1, PLOD1, FUCA2, HVCN1, RFXANK, CHTF18, LRWD1, NFKBID, GSN, TREX2, HPS1, GNAI2, ARPC1A, DNAJC17, CACNA2D4, TTC38, CBS, FXYD6,
IPO8, FCRL2, NDUFA13, WWP2, STOML1, EEF2KMT, FERMT3, ZDHHC7, P2RX4, IMP4, SMG9, SKAP2, UGGT2, STK32C, RTP4, LRFN4, ATRAID, RNF103-CHMP3, LRSAM1, ADAMTSL4, DNASE1L1, SLC23A2, NIN, LTO1, FFAR2,
FMC1, NKIRAS2, SPAG7, ALK, PNRC1, COG7, IDS, IFT43, SERTAD3, ATOX1, CYTH4, UROS, PUSL1, BATF, PITPNA, TMEM101, EML3, TMED7, NME3, UROD, NEU1, PMF1, HAPLN3, CATSPER1, TARBP2,
AKR1A1, SLC52A1, HINT3, STK36, COLGALT1, GALE, FUT4, ZNRD2, QTRT1, ABCD1, FAM89B, SPTLC1, AKAP10, BYSL, GLRA1, SRPX, MAF, COQ7, SLC31A2, AP2M1, DUSP10, ACTB, FKBP4, CCL4L1, HACL2,
UBA7, CCDC85B, TMEM214, TRIM65, CCL3L1, NME6, TRMT2B, GRINA, ERCC1, SMPD2, ZNHIT1, DDX39A, LIMK1, TESC, LETM1, DPAGT1, TMEM120A, TFPT, PNPLA6, TIMM17B, CTSL, SNX5, CARMIL2, SLC26A11, TTC23,
VPS33A, MPHOSPH6, SLC9A1, WFDC13, GAB3, ZNF668, ECM1, RBM4B, TRIP4, DNAJC25, AURKAIP1, ATG7, IL12RB1, HROB, CINP, SON, ERAL1, ARAF, TEPSIN, KCTD15, RPS6KA2, HPS3, SIGLEC6, RNASEL, SLC37A1,
PPP2R5A, ENTPD6, WDFY2, DOCK1, CCDC172, NSUN5P2, RSU1, KCNMB1, SH3TC1, NPL, SPRYD4, NHLRC2, IFI27L2, TTLL12, KMT5C, MPP1, DPH2, GTF2IRD2B, JADE2, CTSH, TMEM141, CDK5RAP3, WDR45, LAD1, GUSB,
BATF2, GZMM, IPO13, P2RY6, PARP12, CLUH, ADAM15, PNPLA7, GBGT1, CAPG, SLC49A4, WDR4, RENBP, HAS3, SLC25A3, ABCC10, CDC42EP1, ELP4, CFL1, IRF7, G6PC3, LY6G5C, GNL3L, TST, SHFL,
CDC25B, MZF1, IGHMBP2, SNX11, RPS19BP1, AMPD3, DNAJB12, RER1, ANKHD1, CYGB, CSF2RB, TMED4, UCN3, PKD2L1, IL4, ZNF438, ABCC3, ARFGAP2, AGTRAP, SLC67A1, AMER1, LILRB1, OLIG1, HCLS1, NAPA,
DERL3, TPM2, ATP6V1F, SLC1A3, GALT, NAGK, HSD17B10, EEPD1, ZNF296, PTCD1, NUMA1, SLC22A16, PPP1R16A, ATP6V0C, DCXR, ARFGEF2, PLD3, PDIA5, ARHGAP30, CD209, CSTF3, CDAN1, CMPK2, MX1, SLC2A6,
SLC25A19, TICAM1, HOMER3, SLC38A10, APBA3, TOMM40, CYBC1, CCDC124, ANXA2P2, APOC1, TCF25, TMEM176A, PGD, RP2, DOK3, SLC18B1, RTL8C, SLC38A7, FAM20C, DNPEP, PAX8, SLC52A2, GGA1, MOB3A, GSR,
ZNF513, CPT1B, CDK11B, CD40, SIDT2, DPP7, NOC4L, RPP25L, TMEM80, ZBTB48, SMPD1, TRIM11, GTF2IRD2, SLC25A34, RAP1GDS1, BLCAP, FUT7, CD72, MCM5, TNFRSF4, SGMS1, POLE4, OSBPL7, TAF13, NINJ2,
NKG7, CD63, TNFRSF1A, PI4KB, TUBGCP6, SFXN4, TMEM94, SLC45A3, UTP14C, ZNF787, GLE1, C1QB, LILRA3, STXBP2, TCF4, ARID3A, TNK2, ICAM1, PLXNA3, LY86, UBL7, METTL27, IQCK, PDGFRL, TBC1D2B,
CCDC81, CTSD, EPS15L1, FBXW4, ENC1, CLN6, ZNF185, SLC49A3, UBXN6, ZCWPW1, VPS18, KCNJ5, AP3M1, TAB1, AXL, SERPINF2, AK2, DERA, SIPA1, MED24, COA4, ZP3, ABHD11, GATC, STK16,
IRAK1, TNFAIP2, HECTD3, TMEM86A, PEX10, CYB561D2, ARHGAP4, CTNS, MPND, DHRS7B, DSC2, NUBP2, FCRL1, TRABD, BCL2L2, CCL2, PHACTR1, TMEM219, SPSB3, TYROBP, COMTD1, RPS21, PPM1F, ADORA3, SPIB,
NDUFB1, FDX2, CALR, MANBA, RCN1, SCARB1, TOR3A, NAAA, LIN37, ZFPL1, ARHGAP31, RNASE6, TRPV4, MAN2C1, PMFBP1, COG4, ZDHHC12, LILRA4, RNH1, GATB, RABL3, SLC35B1, GTF2IRD1, NCF1, COL23A1,
GSDMD, SEMA4A, FAM193B, NOL12, MGLL, SIGLEC24P, CLTA, AHNAK, MRPL37, WASHC2C, ZFYVE19, USP19, BOP1, ADK, TOR4A, MRPS26, DAB2, STAT2, DCP1B, CRTC1, MRPL27, CTSA, CELF6, DDO, PLEKHB2,
COQ2, PYCARD, PPIL2, SIK1, HS3ST2, BLOC1S5, GLB1, BAD, RBP7, ATP6V1H, CENPT, RARRES1, SMAD6, MIR22HG, MYDGF, ARHGEF10L, NINJ1, PEX11B, PLOD3, NDUFB7, CYB5D1, EHMT1, CHURC1-FNTB, CAMK1D, NAMPT,
SRFBP1, IL7, ADPGK, PTPN6, ABCC5, SLC8B1, POLD3, AGPS, RTCB, FN3KRP, COMMD1, PRKCSH, TIPE2, SDS, FBXW9, MPPE1, RIT1, DHDDS, CNOT9, DPCD, PTGIR, DET1, VPS26B, DHRS4L2, LILRA2,
AGPAT3, MRPS7, ZFAND2A, FAM156A, JOSD2, LBHD1, PTGER3, COG5, ITGA5, PHETA2, RPS6KA4, SIN3B, IL3, RNF166, EIF4EBP1, SHKBP1, SLC2A9, CLCN5, LRMDA, ABR, MRPS18B, RMND5B, MARCHF1, LMNB2, GSTP1,
GUCY1A1, TAF10, IP6K2, SPOUT1, COPG1, APOBEC3B, HAAO, CD300LF, AKT1S1, DNASE1L3, CORO1B, SLC47A2, ATP6V0D1, HSPA4, LARS2, EIF4E2, FASTK, SEMA6B, TARS2, CAB39L, CDK11A, ACADS, ASGR2, PLCB2, VPS72,
NOMO3, INF2, S100A13, NDUFV3, CLCN6, MYD88, ZNF467, ATP2A2, POLR2L, CENPX, TRAF3, NR2C2AP, HYOU1, TIMM44, TNS1, PILRB, ADPRH, WDR91, TIMM29, ABHD2, SLC9A9, MAD1L1, RMDN3, ACOT11, OSBPL5,
MYO9B, ANKRD16, NDUFS3, ACP2, RGS12, OLFML2B, SNX6, SAP30BP, ANAPC11, BANF1, TPTE2, TNFRSF14, AMDHD2, C5AR1, POMGNT1, OGFR, GNA15, FCER1G, PEX11G, CXCR3, TPRN, USF2, DOCK5, LILRA1, TBL3,
FIS1, ACOT9, ECSIT, AP2S1, XRCC1, ENKD1, ATP6V1D, CMKLR1, BAIAP2, TSC22D3, MRPL12, SPATS2L, RRP12, SLX1B, TULP3, ISOC2, TBL2, TPTE, POMT1, PCK2, COX15, ACSL5, TPD52L2, LGMN, IDH3G,
MRPS11, NOP16, VMP1, UQCC2, ERCC2, TREM2, KIAA1143, JMJD8, SIGLECL1, NACC2, GLMP, CPSF2, PES1, CFAP46, PACSIN1, VPS4A, KCNK13, SIRPD, EIF2AK1, TMEM160, NLN, LIPT1, WDR86, GMPPB, ADCK1,
POP4, CNNM3, LGALS9, BASP1, TNFRSF21, AP1B1, FASN, NME8, SFT2D2, PXDC1, CLEC10A, NID1, ALG8, TLR4, SULT1A3, KIAA0513, MPV17, PARVB, OS9, CHST13, HERC6, ATP13A2, CD300A, COG1, NME2,
IPO4, RAB32, TPST2, IDH1, NSUN5, SLX1A, CLIC1, RUFY4, TM4SF19, RAPGEF1, ZEB2, HP1BP3, NR1H2, CAPNS1, USE1, THOC6, OR2F1, NCF1C, SHB, CTSG, CXCL11, MSR1, PSEN2, OSTC, LRRC3,
KATNB1, SMIM29, TRIM27, PGLS, PIGP, MBD6, CABLES1, ALKBH6, HMG20B, TRIM3, OSBPL1A, NR1H3, MPV17L2, TM9SF1, ATG16L2, CARD9, DDX19B, TAGLN, SLC7A7, HK3, ALDH3B1, TMEM192, TRAPPC9, ACP5, PSMB10,
PLEKHO1, ARHGEF40, ALDH16A1, CLEC7A, NEUROD2, YIF1A, CLCN7, NDUFA9, MAP3K20, HARBI1, PLEKHO2, SDHAF4, PRR11, IFI27, SLC26A6, INPPL1, TMEM115, BMF, FOXRED1, FECH, PTPN23, DHX35, LAS1L, OR2F2, SDSL,
NRROS, DUS1L, FHIP1B, MYO1E, REXO1, CAMK1, MED25, CD33, DDX41, POLR2J2, EHD4, TMEM175, NEK8, GBE1, HYAL2, MIGA2, PARVG, IL27RA, ZBP1, SNAPC2, BEST1, GEMIN6, MIIP, MX2, VKORC1,
CYFIP1, FAM174C, GDE1, SPATA22, NAT8, CLEC4A, EDNRB, MIPEP, MS4A2, KCNK6, ITPA, ARMCX1, SLC12A9, EIF6, E4F1, CACNG6, PLEK, PLXND1, GMIP, ABHD16A, CD151, ARHGAP27, KRTCAP2, ACY1, OAF,
LY6E, EIF2B5, RABL2A, KIF22, RIPOR1, METTL26, LILRA6, ARSB, DMXL2, DNAJC3, SPPL2A, SDHAF2, ABITRAM, SELENOO, PTRHD1, MMP14, NAT8B, DHX58, UBFD1, ALYREF, TSPO, RPUSD3, HAUS4, DCLRE1C, DNAJC25-GNG10,
NUDT1, LILRB5, NAGLU, CAVIN3, RNF123, UCKL1, LZTS2, ARRDC1, NUP85, SCAMP3, NUDT16L1, ST3GAL1, ODF2L, PDPK2P, BST2, TIA1, PLXNA1, ZDHHC24, STK25, IFFO1, TMEM208, CD3G, MAX, PCBD1, NCKAP1L,
ZNF317, LTK, ALG3, CD163, DTD1, RASGRP3, KCNAB2, VAV2, TXNRD2, KAT2A, GMPPA, CTU1, THOP1, SERPINF1, XAF1, PLPP3, GPX1, NDUFB3, DCPS, LGALS9B, AFG1L, AMY2A, NOMO2, BOLA2B, CUEDC1,
CORO1A, SRM, LYRM2, DECR2, CDKAL1, TINF2, MOV10, CXXC1, MTG1, TFEB, TRGC1, PARP10, ATP6V0B, EIF2B1, PGAM4, CBR1, COPRS, ADAT3, MICAL1, TBC1D2, NEK6, STAB1, BCAT2, MCOLN1, SPHK2,
SARS2, VTN, SLC30A1, PRMT2, NACA, OAS2, AP2A2, MRPS18A, TLR6, BRMS1, FICD, HAGHL, CMBL, ADAM17, CLEC4C, BLNK, APH1B, CCN4, TRAPPC2L, GRB2, TMEM205, RNF135, SPIRE1, IDUA, RBM4,
GLYCTK, DDX28, AGPAT2, GPBAR1, SEC22C, NUDT3, DPP9, WASHC2A, SLC3A2, CTSC, DNAJC4, SLC35A4, RRAS, CSTB, CCDC88B, NUDT14, BBLN, PLP2, DEFA5, NELFE, ABHD12, SLC15A3, NSDHL, NPLOC4, BCKDK,
C1QTNF6, CD37, TOP3B, GALK1, RGL2, TCN2, IL6R, DERL2, PBRM1, SIGIRR, FBXO6, MCTP1, RAB3IL1, MRAS, ATP5MC2, CAPN3, CACNA2D3, TP53I13, EMP3, SLC11A2, TMEM138, MTCL2, TUBB4B, SCCPDH, MRPS12,
TSSC4, FAH, TBC1D5, RNPEP, PLAGL1, ARHGAP33, GSK3B, PLA2G15, DAG1, ITGAL, ECHDC3, PEMT, NIT2, BCS1L, PTPA, UCK1, MFSD12, CYC1, GHRL, FIBP, IL4I1, ATPAF2, CYRIA, CNPY3, TCP11L1,
ZNF205, CHST14, VPS52, HEXA, SGPL1, MSL3, BCKDHA, ENTPD1, ZG16B, SAMHD1, MPDU1, E2F4, ASH2L, ME2, ANXA5, NT5C, DIP2C, TNFSF13B, CDK10, DEF8, STIMATE, SORBS3, PTPRE, ELF4, DUS3L,
SSH3, RNPEPL1, NDUFA11, POGLUT3, ABHD14A, NDUFA10, JUP, MLEC, LGALS2, IFITM3, F8A1, NQO1, PPAN-P2RY11, HM13, MLYCD, CYBA, UBE2J2, TEDC1, MRTO4, IER5L, MARCO, IFT172, APLP2, NLRX1, COQ9,
TRPV2, TRIM21, TMED7-TICAM2, USP41P, TOR2A, PSMA7, SHARPIN, TMED1, UNC13D, SCAMP2, MYO5A, ZKSCAN4, ATP5F1D, GSS, CRYBB1, TRIP6, SLC2A8, DGCR6, ATF5, GPBP1L1, CCL3, ZBTB3, NFATC2IP, MCRIP1, NOMO1,
SLC35A2, PIDD1, RHBDD3, POR, RIPK3, NME1-NME2, CCDC24, TALDO1, LOXL3, RBM3, RTL8B, FAM156B, PECAM1, DHX34, GPR141, ARHGEF19, M1AP, RNF19B, TPCN1, CPNE8, SLC25A28, IKBKG, AP5S1, TM6SF1, ACOT8,
B4GAT1, PTPN2, DCAF7, PREX2, LAIR2, ELOVL1, RNASEK, PHYKPL, GAS6, GMPR, ACOT1, PRSS36, CCDC22, LENG1, CD14, PNMA3, UCP2, IFIT3, STK11IP, NRP2, DNAJA4, CBFA2T3, RHOG, COPS6, ALG13,
CANX, TIGD5, YJU2, VASH1, HAMP, LPAR6, FLAD1, HELB, OTOF, ZNF784, COX8A, LAT, EPN1, INO80B, SETDB1, PLEKHG3, WBP1L, MS4A6E, FZD2, TPGS2, DTX3L, TRIM47, ADA, RNF25, GOSR2,
FMC1-LUC7L2, PRLR, RILP, PIGG, RRBP1, CLN3, VRK3, SELENOS, GTPBP2, MRPL28, FBXL20, SLC37A2, CXCL12, TNFSF13, MRPL35, GASK1B, RGS10, PMM2, ARAP1, PSTPIP1, MRTFA, EPHB2, DNAJC5, MLST8, APOL6,
STARD8, ATL3, MRPL54, MPZL1, TOM1, HGH1, HNMT, SLC39A3, SIRT7, PIK3R5, C1QC, OR14J1, MSRB2, CYSTM1, LRRC45, CCL3L3, BCL2L1, HEXB, RBCK1, RNF139, SETD3, TMEM37, PMVK, ALG12, PCYT2,
EFTUD2, SERPINH1, NDUFS7, RPS6KC1, GAS2L3, PIGQ, RTL8A, COLEC12, HAVCR2, PSMD8, ICOSLG, MFSD8, RANGAP1, SDHB, POP5, PTGS1, CABIN1, MAD2L1BP, RFC2, CTSZ, PUS1, PWWP2B, TUBG1, GUCD1, NCF1B,
HADHA, ATRN, ALOX5, DESI1, DPH3, GRN, RAD51AP1, ZNF213, KCNJ16, TNKS2, FAM86B2, TP53BP1, SLC29A3, PIK3R6, ALG1, FEZ2, UBAC1, U2AF1L4, FNTB, SLC48A1, SYK, ARMC10, PSMC3, FBN2, ACE,
ECD, PPP1R15A, ADAP2, BACE1, SULT1A1, COPE, COMMD9, SNX8, ZNF446, CRTAP, TSPAN10, PKIB, ALG1L2, LRPAP1, PMP22, SLX4, C1QA, CMC1, SQSTM1, CALML4, MR1, WDR81, PDE6G, TLR8, NMRAL1,
OGFRL1, CGAS, PGAM1, TUBA1A, VPS39, NSMCE2, LAT2, MYG1, TSPAN32, FAAP100, WDR11, SLC39A11, NAGPA, SLC46A1, PTPRC, SNRNP25, RBM28, SSR4, ORAI3, CTSK, TSPAN17, ANKRD39, FOLR3, METRNL, TOLLIP,
FAM174A, MAPK13, USP18, CCNYL1, MTMR12, PTPRJ, GPATCH2, SEC61A1, NISCH, IL10, SLC27A3, RNPS1, MICOS13, ACCS, ARHGAP1, METTL1, APOBR, PRXL2A, UTS2, MAPKAPK3, SLC6A6, ALDOA, APOBEC3F, BEST3, RNASEH2A,
STAT6, LAMB2, ATP13A1, SHISA5, THOC5, TMEM106A, IRF8, COMT, CD84, PDPK1, MED8, SCAND1, LTB4R, PFKL, ACTG1, BORCS7, SDF2L1, IFI27L1, MICALL1, GTF2H3, ZGPAT, TSC2, RASSF5, HYI, RNF40,
PRPF6, PVRIG, DYSF, DHRS4L1, TMEM143, NAT10, ANO10, DNAJC13, EMILIN2, FOLR2, COPS7A, GALK2, MACROH2A2, PCSK7, HGS, DELE1, CAMKK2, IFI30, AGAP3, MRPL20, TCIRG1, RCN3, MMP25, SURF1, MRPL24,
FLII, PSMD1, PTGES2, AMY2B, MED16, CPLANE2, DHRS4, SLAMF8, RTN4R, POP7, AFG3L2, NPEPL1, TRMU, NUBP1, GLUL, CXCL10, PPP1CA, NCSTN, ADI1, ABI3, PRKAG1, HMBS, NRP1, CSNK2B, ILF3,
ACAD9, HARS1, PACS2, DPEP2, MTMR2, IFT27, IL1RN, ST3GAL2, TRIM26, IKBKE, LMNA, HDAC11, MGAT1, TRIOBP, CETN2, ARHGAP10, NADSYN1, ADCK5, NOTCH4, CLTB, CIMAP1B, DENND1C, IMPDH1, ACAA1, BSCL2,
FIG4, PPIB, AMY1A, SCIMP, KLHDC4, POLA2, CLMN, PYROXD2, ODC1, RAB4B, DHX38, TOR1B, TRIM14, TMUB2, HMOX1, EXOC3, TTC39B, IFITM2, PRXL2C, FGD2, FLVCR2, USB1, DPM2, IRF9, RABGGTA,
SLC10A3, MOK, STAC3, ARHGEF11, BBS4, MAEA, MAP4K1, YIF1B, NREP, DDRGK1, HSPA1L, TRPM4, SLC61A1, GBA2, APOBEC3H, YIPF1, SLC25A1, PAQR4, NRAS, EPHX1, PDCD1LG2, TYMP, GAS7, SFT2D3, MYBPC3,
ENDOG, GPR162, EDEM2, CYB5R3, PTTG1IP, URM1, FARP1, TRMT61A, POLR2J3, PAXX, TUBB6, C2, DDX47, PDIA4, MITF, NFYC, COA7, SMC5, ACTR1A, SLC35F6, GIT2, SMG5, RGS19, BRI3, TXNL4B,
DUSP18, GPS1, NOPCHAP1, GIMAP6, STOML2, ARPIN, ALDH2, RB1, DGCR6L, WHR1, IFI44L, VPS16, TMEM259, RASSF4, SCNM1, ARMC6, SERPINB8, ACO2, FXYD6P3, SULT1A2, TEX264, OVCA2, ASCL2, CTRL, SAMM50,
PSENEN, TMEM268, STX5, HSCB, NUDT16, CHMP6, HEXIM2, NCF4, MAN1B1, MLH1, VAC14, TGM2, HPCAL1, CPSF1, POLR2J, CCS, IRF2BP2, PSMB5, NFYA, LST1, VIPAS39, BOLA2, RRP9, CAPZB, GAK,
FARSA, SDF4, PGM3, SNHG11, YIPF3, ACOT2, FARS2, RRP7A, SAMD4A, TMEM234, SLCO2B1, CCDC9B, PLAUR, TMEM134, TBC1D13, CCL4L2, TFE3, TAPBP, MRPL23, ARRB1, CA11, SERTAD1, DOLPP1, HDC, RIN1,
TSPAN4, NVL, ARFGAP1, ZNF653, ZBTB46, HEATR1, CRELD2, PIGW, GPR84, CIDEB, SUV39H1, UBTF, ARPC4
